# PAK1 knockdown 96h HA1E

Organism: Homo sapiens
Source: Enrichr library L1000 Kinase and GPCR Perturbations
Set type: genes differentially expressed after knockdown, knockout, mutation or overexpression of the named gene
Resource: https://clue.io/

Up-regulated or higher (300):
ACOT13, ADAM20, ADAM8, ADCYAP1R1, ADORA1, AFF3, AFG2B, ALOX12B, ANGEL2, ARHGAP35, ARPC5, ARSD, ASB8, ASIC4, ASMT, ATG10, ATP8B3, AURKAIP1, AVP, AVPR2, B3GAT1, BCL2, BCL9, BRDT, BRF1,
BTRC, C19orf73, C2CD5, CACNA1G, CADM3, CALR, CAMK2B, CATSPERG, CCDC28B, CD53, CDH22, CDIP1, CDK5RAP1, CEBPZ, CENPA, CIZ1, CMAHP, CNTN2, COG2, CPA1, CPN1, CRACDL, CRNKL1, CROCC, CROCCP3,
CRYGA, CRYGB, CST8, CSTA, CYLC1, CYP17A1, DESI1, DHX16, DIMT1, DLEU1, DNAH17, DNAJA4, DNASE2B, DNPH1, DOHH, DUX4L8, DYRK3, EDC3, EEF1AKMT2, EIF2B5, EIF2S1, EPB41L4A, EPYC, ERC2-IT1, ESPN,
ESRRB, ETV5, ETV6, FAM106A, FAM204A, FCER2, FLJ20712, FNDC8, FOXL1, FTCD, FYN, FZD7, GABRQ, GADD45GIP1, GALR2, GCAT, GIPR, GLP1R, GNB1L, GOLGA8G, GPR25, GPR4, GPR45, GPR63, GRIK5,
GRIN2B, GRIP1, GRK1, GTPBP1, H2AZ2, H2BC11, HAB1, HCFC1, HCRTR1, HES2, HGC6.3, HNF1A, HOXB5, HSD17B8, IER5, IL1RAPL1, ITGAM, KANK1, KCNA1, KCNE1, KEAP1, KHDC4, KHDRBS2, KIAA0319, KIAA0586,
KIR3DL3, KLF1, KLF17P1, KLHL21, KLHL29, KLHL35, KRT19P2, L3MBTL1, LARS2, LAS1L, LILRP2, LIM2, LINS1, LIPF, LOC100130331, LOC399904, LOC57399, LOC729164, LOC79999, LORICRIN, LPL, LRIT1, MAGEA6, MAGEA8, MAPK13,
MAPKAPK5-AS1, MC5R, MCF2, MCF2L-AS1, MGC12488, MLNR, MORC1, MRM3, MRNIP, MSI1, MUL1, MYEF2, MYH15, MYL10, NAT8, NBR2, NCLN, NEUROG3, NKTR, NLE1, NME7, NOP14-AS1, NPBWR2, NPHP4, NPR1,
NR0B1, NR4A3, NTN1, NYX, OR7A17, OSBPL2, OTOF, PACSIN3, PAICS, PAX1, PCDHA10, PCDHA5, PCDHB6, PCDHGA9, PCDHGC3, PCNA, PDCD1, PDCD2, PDE9A, PEX16, PHACTR1, PIK3R3, PIWIL2, PLAAT1, PMCHL1,
PMS2P4, POLR2J4, POLR3E, POLR3K, POU2F2, POU6F2, PPAN, PRAMEF12, PRIM2, PSG1, PSMB2, PSPN, PVT1, QTRT1, RALYL, RBBP9, RBM26, RGS6, RNLS, RPS2P45, RRS1, RUFY3, S100A5, SAA3P, SCAF11,
SCN2B, SDK2, SFRP5, SHANK1, SHBG, SIL1, SIRT5, SLC13A4, SLC5A1, SLC5A4, SLC6A11, SLC9A2, SMCHD1, SMPD3, SNAI2, SOCS7, SORBS2, SOX1, SPAG11B, SPTBN5, SSTR3, SSX5, ST8SIA2, SYN3, TAF4,
TAS2R9, TBC1D30, TBX1, TBX4, TBX6, THRA, THSD4, TMED7, TMEM144, TMF1, TMPRSS6, TNP2, TOMM22, TPMT, TRIM24, TRPC5, TSC2, TSKU, TSSK1B, TTC21B, TTLL5, TXNRD3, UBE2C, VAV3, WRNIP1,
ZC3H7A, ZC3H7B, ZCCHC4, ZFP69B, ZIC4, ZNF205, ZNF212, ZNF221, ZNF234, ZNF253, ZNF280A, ZNF287, ZNF335, ZNF35, ZNF43, ZNF440, ZNF442, ZNF45, ZNF550, ZNF586, ZNF675, ZNF688, ZNRD2, ZSCAN9, ZXDC

Down-regulated or lower (300):
ABR, ACADVL, ACOT7, ADAM19, ADAMTS6, ADAP2, AGFG1, AKAP7, AKR1C3, AKR1C4, ALG12, ALLC, ANKH, ANP32E, AQP6, ARHGEF11, ARHGEF16, ARL5A, ARMC7, ARSB, ASAP1, ASIC2, ASNSD1, ATMIN, ATP2C1,
ATP5PF, ATP9B, ATRX, BAIAP2L2, BGN, BLTP2, BLVRA, BMP4, BMP8B, BRCA2, BTC, BTNL8, C14orf132, C14orf93, CA10, CACNA1S, CACNG1, CALCOCO1, CAPN10, CARS1, CASP5, CASQ2, CATSPERB, CCDC198, CD40,
CD58, CDC25C, CDC45, CDK11A, CDK13, CDKL2, CDKN2B, CFAP410, CHRD, CHRNB3, CHST3, CHST8, COG4, CRH, CSN1S1, CSTF2T, CTDP1, CTF1, CUL7, CWC25, CXCL9, CYP7B1, DAB2, DDX28, DDX3X,
DERA, DGKI, DHFR, DIAPH1, DNA2, DNAI4, DNAJB12, DNAJB14, DNM3, DOLPP1, DRD1, DST, DZIP3, EEF1A2, EHHADH, EPB41L1, EPB41L2, ERCC6L, ERP44, ETAA1, EXD2, FAM13A, FAM149B1, FAM66D, FHL3,
FIS1, FOLR2, FOXRED2, FSCN1, GABRG3, GLIPR1, GNAI2, GPX7, GRM5, GSN, GSTT1, GTSE1, H1-0, HELLS, HELZ, HIF3A, HLA-A, HOMER1, HOXB9, HTR1D, IBTK, IDS, IFNAR2, IGF1R, IGFBP7,
IL7, INF2, INTS3, IST1, ITGAE, ITGB5, ITSN2, JHY, KCNA3, KCNQ1DN, KDELR3, KHNYN, KIAA0232, KIAA0319L, KIFC1, KLHL25, LDHAL6B, LENEP, LETM1, LGALS13, LIN28A, LINC00312, LINC00652, LMCD1, LOC100499177,
LOC100507630, LRCH1, LUM, MARCHF1, MAS1, MC1R, MCM3, MCM9, MDH1, MEP1B, MET, MFAP1, MINAR1, MSH4, MTAP, MTFR1, MTMR8, MVP, MXD1, MYLK, MYO1D, NBAS, NF2, NFE2L1, NIP7,
NMRK2, NOX5, NPDC1, NPPA, NRF1, NSD3, NUBPL, NUDT13, NUP160, OARD1, OPA1, OR12D2, OR3A1, OSM, PACS2, PAFAH1B1, PAFAH1B2, PAX3, PBLD, PCDHA9, PDE4B, PEA15, PEF1, PEG10, PER1,
PFDN1, PFKFB3, PGCKA1, PHAF1, PHF20L1, PHF8, PLEKHM2, PLK4, PPARD, PPIC, PPME1, PPP4R3B, PRR16, PRRC2C, PRSS53, PSMD11, PTGDR, PTP4A1, QTMAN, R3HCC1L, RAB13, RAB2A, RAB3GAP1, RAB6A, RASSF1,
RASSF4, RGS14, RHOBTB1, RNFT2, RPE65, RPL5, RPL6, RPS6, RRN3P1, RUFY1, SBF1, SCN1B, SEMA3A, SEMA4F, SEMA4G, SETD3, SIM1, SLC18A1, SLC19A2, SLC41A3, SLC43A1, SLC44A1, SLC4A1, SMURF1, SNAPC2,
SNCG, SNORA21, SNRNP70, SORCS3, SOS1, SP2, SPAG7, SPOCK1, SPTBN1, SPTBN4, SPTLC2, STAG1, STK4, SUCLG2, SUV39H2, SUZ12, SYNJ1, SYT1, TAPT1, TAS2R8, TBC1D22B, TBC1D9B, TBX19, TBXAS1, TCN2,
TENT4A, TGM2, THAP12, TK2, TLR3, TMEM80, TNPO2, TPRA1, TPSD1, TRAIP, TSPAN4, TSSC4, UBA7, UBAP2L, UNC93B1, VIPAS39, VSIG10, WDFY3, YIPF5, YY2, ZBTB43, ZC4H2, ZFAND3, ZMIZ1, ZNF747
